# Tolazoline

Organism: Homo sapiens
Source: Enrichr library LINCS L1000 Chem Pert Consensus Sigs
Set type: genes differentially expressed after treatment with a drug or compound
Resource: https://maayanlab.cloud/sigcom-lincs/#/Download

Up-regulated or higher (247):
PLAGL1, AKR1C3, ENPP2, CXCL1, AGR2, SCG5, HSPB6, TSPAN8, CLCA1, LHFPL6, ANPEP, KPNA2, DRC9, PTGIS, CDC42EP4, TUBB6, COL14A1, C3, AKR1C1, SRPX, MCAM, TSPAN7, AHI1, AKR7A3, TRH,
IPO13, LGALS3, XCL1, CFB, MYO5C, VCAM1, COL6A1, CANT1, PCNA, LGR4, TFF3, TMEM47, NUP62, ELOVL5, MKNK1, SPRY1, ZIC1, FABP7, HMGB3, GRWD1, C1QB, C1QA, TNXB, OLFML2A, TBC1D8,
MFAP4, DLK1, HMGCS1, HILPDA, CCNA2, KIF1B, CILP, ADGRL2, UGCG, FBXL7, NBL1, RELN, GPX3, LGALS3BP, MLPH, DAAM2, GZMB, NFASC, GSR, DMD, SORL1, COMMD3, POLR2I, TIMM9, HPGD,
MACF1, CXCL8, CD248, CFH, OLFML3, CD53, HCLS1, LASP1, GNG11, LIF, SLCO2B1, PLSCR4, TOX, AKR1B10, DCT, CDH2, KCNE4, ALDH1A1, COL21A1, MAMLD1, BIN1, RAMP1, CDKN3, CD34, TYRP1,
IL6, TLE1, POPDC3, CHEK1, MCM6, XPO7, NASP, COL3A1, CP, HSPA2, HSP90AA1, HSPA8, ADRA2A, GPI, AKR1C2, ACKR1, TBC1D16, SKP1, MEIS1, TSPYL5, PFN2, SEMA5A, TUBB, IGFBP4, PCOLCE,
NCALD, MCF2L, GOLGA8H, FKBP9, NAV3, TGFBR3, CXCL12, SEMA3C, SERPINB2, CX3CR1, MAN1C1, CHODL, NCAPD3, TCTA, UBR4, OLFML1, ADAMTS1, IL1R1, GJA1, DCLK1, TOGARAM1, POLG2, CENPE, CCNB1, CLEC2B,
GPM6B, IGFBP5, EGLN3, KLRK1, LAIR1, SPARCL1, CCL19, CDKN2C, IKZF1, WT1, PCLAF, MAP1A, TXNDC9, RUVBL2, PTGER4, RHOBTB3, SLA, CHGB, TBCB, CD69, HSPA12A, PTGDS, CHMP4A, SPON1, AQP1,
TFPI2, LUM, AP5M1, CA12, AGTR1, DDR2, ISLR, IGF1, EIF4A3, FBLN5, SEMA4C, COL15A1, PFKP, DLGAP5, MID1, PEG10, ZWINT, COL6A3, PDGFD, IL13RA2, TYMS, SPTBN1, CLDN10, COL1A2, GYS1,
TPX2, CHL1, FUT8, CXCL5, ACAT1, SNRNP25, ALDH1A2, DCN, FAR2, ATP5F1C, ACLY, RNASE1, CDH6, SETBP1, C7, ABCA8, DLD, RBP1, NRCAM, NID2, RBBP7, LAMC1, IARS2, ITPK1, ANK2,
KCTD12, FCGBP, AGT, MRPS30, C1S, PCDH17, SERPINF1, BNC2, MEOX2, UCHL1, AKR7A2, NMB, MOXD1, SLC12A2, PON2, COX7A1, MYH11, TNFAIP3, TTC28, PSMD10, ADORA3, GATM

Down-regulated or lower (241):
ACAT2 ALDH5A1 ALDOB ANG ANXA3 ANXA6 APOA1 APOBEC3A APOC3 AQP3 AREG ARG2 ASGR1 ASPN ATF3 ATG3 ATP5MC2 ATP6V1G1 AZGP1 BCAS1 BID BLNK BMP2 BTG1 BTK
C5AR1 CA2 CAPG CCN2 CD19 CD40 CD52 CD55 CDA CDK14 CDKN1A CDS1 CHIT1 CKAP4 CLC CLIC3 CLNS1A CNPY3 COBLL1 COL10A1 COL11A1 COL5A2 COMP CPA3 CRABP1
CRABP2 CSF2RB CST1 CST3 CXADR CYBB CYP4F3 DDIT4 DDX21 DKK3 DLX2 DRAM1 DSC3 DUOX2 EDEM1 EIF5A ELANE ENPP1 EXT1 F2RL1 F5 FBP1 FBXL5 FCER1A FCN1
FLRT3 FMO5 FOLR1 FUS GAMT GLTP GNPTAB GOLM1 GOLT1B GPR87 GPRC5A GSDME GSTA1 GSTO1 GSTP1 GTPBP8 HBB HBD HERPUD1 HEXB HMG20B HNRNPH3 HPD HSD17B6 HSPA5
ID1 ID3 IFI16 IFI6 IFIT1 IFIT3 IFITM3 IGF2BP3 IGFBP2 IGLL1 IL1RN ISG15 ITGA2B IVNS1ABP KANK1 KLF6 KLHDC2 KRT13 KRT15 KRT16 LAPTM4A LEF1 LGALS2 LILRA2 LRRC15
LST1 LTA4H MAFB MAP1LC3B MMP12 MMP9 MNDA MSLN MT1X MX1 MXI1 NCF2 NEFH NFATC3 NINJ1 NKX2-1 NOD2 NR1D2 NRGN NT5C2 NTS NUDT4 NUTF2 ORC1 ORM1
OSBPL8 PACSIN3 PAK1 PAK2 PAPSS2 PCK2 PDIA3 PDP1 PDZD8 PERP PF4 PIEZO1 PKP1 PLPPR1 POU2AF1 PPBP PPIB PPT1 PRDX2 PRG2 PSAP RAB25 RAB29 RAD23B RASGRP2
RBP4 RCAN1 RCBTB1 REEP1 RNASE2 RNF128 RNF141 RPL26L1 RRAGD S100P S1PR4 SAT1 SC5D SCGB1D2 SCGB2A2 SCPEP1 SCRIB SDC1 SEC62 SEMA3E SERINC5 SFTPA2 SFTPB SGK1 SH3BGRL
SH3YL1 SHMT2 SKAP2 SLC12A8 SLC1A1 SLC31A2 SLC35A5 SLC35F2 SLC6A14 SLC7A7 SLCO3A1 SORBS2 SORD SPINK1 SPOCK1 ST6GALNAC5 STK38 TCL1A TLK2 TM9SF3 TMEM123 TMEM158 TMEM268 TNFRSF12A TOPORS
TRIM2 TSPAN4 TYMP U2AF1 UFM1 VCAN VDR VNN1 VPREB1 VPS28 WIF1 WLS ZMAT3 ZNF281 ZNF750 ZYX
